Organism: Homo sapiens
Source: Harmonizome dataset LINCS L1000 CMAP Signatures of Differentially Expressed Genes for Small Molecules
Set type: small molecule perturbation
Association: gene-small molecule associations by differential expression of gene following small molecule perturbation
Measurement: gene expression by L1000 assay

Increased expression (22):
1060P11.3, BAG3, DDIT4, DNAJB1, EZR, H1-0, HMOX1, HSPA6, HSPH1, JUN, NQO1, OLFML3, PIR, PRKCB, PROM1, RNASE1, S100A8, S100A9, SERPINH1, SLC16A3, SST, VCAM1

Decreased expression (31):
MET, ADRB2, ZIC1, IGF2BP3, IGFBP7, CCND2, CTSH, IL1B, IRS2, NR2F2, TACSTD2, SPARC, MAF, PIP, HOXA10, ANXA3, PTGDS, CFI, THBS2, KRT15, HHEX, TFRC, FXYD3, SOX4, YWHAB,
CCNA2, ARHGAP29, PDGFC, GPX1, ANXA1, KRT7

Gene list: BRD-K10882151_BO2 (inhibits RAD51)_PC3_6.0_h_40.0_um
